Organism: Homo sapiens
Source: Enrichr library LINCS L1000 Chem Pert Consensus Sigs
Set type: genes differentially expressed after treatment with a drug or compound
Resource: https://maayanlab.cloud/sigcom-lincs/#/Download

Up-regulated or higher (245):
A2M ABCA1 ACTG2 ADA ADGRL2 AHNAK2 AIM2 AKT1 ANXA3 AP2M1 ARHGDIB ARRB2 ASF1B ASPM ATP8B1 B4GALT5 BACH2 BAD BCL2L1 BCR BIK BIRC5 BMP2 BYSL C1QA
C1QB CALR CAMK1 CAMK2N1 CANT1 CARD10 CCDC86 CCL4 CCL5 CCL8 CCND2 CCNE1 CCR1 CD163 CD19 CD84 CD8A CDC42EP4 CDCA4 CDT1 CES2 CHST2 CIT CLEC2B COCH
COL4A5 COL9A2 COLEC12 CSF1R CSF2RB CST3 CST7 CXCL1 CXCL10 CXCL11 CXCL14 CXCL9 DEGS1 DFFB DROSHA EBI3 ECT2 EGR3 ELOVL2 ELOVL5 ELP1 EPHB2 EPHB3 EPN2 F12
F3 FAM3C FASTKD3 FOXO1 FZD5 GBP1 GBP2 GINS1 GJA1 GNLY GPNMB GPR65 GRIA2 GRWD1 GZMA GZMB GZMH GZMK HIC2 HLA-DPB1 HLA-DQA1 HMG20B HOPX HOXB6 HOXB7
HSPA2 HYAL1 ICE1 IDO1 IFI27 IFI44L IFRD2 IGFBP2 IKZF1 IL18 IL32 JAG2 KANK1 KLHL21 KLK10 KRT6A LAMP3 LAP3 LCP1 LIG1 LPCAT1 LPP LRIG1 LRRN3 LYPD3
MCM3 MCM5 MECOM MEIS2 MFNG MGLL MMP10 MRPS12 MRPS16 MX1 MYC MYCN NCAPD3 NEDD9 NELL2 NFAT5 NFATC3 NGRN NKG7 NMU NPIPB3 NRN1 NT5DC2 NUDT4 NUSAP1
OAS3 OXTR PACSIN2 PAK1 PAX5 PBK PCLAF PDZD2 PIK3R1 PIN1 PLAGL2 PLBD1 PLEKHM1 PLTP PLXNA1 POLE2 POLR1D PPARD PPBP PRC1 PRDX2 PRF1 PRKDC PRSS21 PRSS8
PSTPIP2 PTPRE PTPRZ1 RACGAP1 RAD51AP1 RASGRP1 RASSF2 RFC3 RNF167 RNF43 RPS5 RPS6KA1 RRM2 RRP12 RTN1 RUNX3 S100A14 SCEL SCGB1A1 SCO2 SDC3 SELENOP SERPINB2 SERPING1 SFTPA2
SFTPB SFTPC SH3GLB2 SHROOM2 SKP2 SLC1A3 SLC27A3 SLC2A5 SLC6A8 SNRPD2 SNX10 SOD2 SORBS1 SPARCL1 SPEN SPRY1 STK26 STXBP6 SUV39H1 SYBU TARBP1 TCL1A TFF3 TIMM9 TNFAIP2
TNFSF10 TNFSF4 TOP2A TRIM2 TRIM9 TSPAN12 TUBB2A TUBB2B UBE2M UBE3C USP18 VPS72 VSIG4 VWF WEE1 XCL1 ZBED1 ZBED4 ZNF22 ZNF750

Down-regulated or lower (241):
TNFAIP3, COL14A1, TPK1, AKR1C1, LMBRD1, TCIRG1, CLGN, CREB3L2, TSPYL5, PTER, PHYH, PDGFRL, SLC26A2, GLT8D2, SFRP1, KRT7, GGCT, ZNF331, BEX1, CPA3, MPO, CAPN2, COL11A1, HMOX1, ARMCX1,
GOT1, LHFPL2, ATP1B3, DDIT4, AHR, RAP2A, LAMP5, ZNF91, PLP1, DEPTOR, DDIT3, TFPI, DUSP1, EVI2A, CFH, MT1H, HERPUD1, IL6ST, SLC14A1, HEXB, ASPH, FXYD5, GPX7, SULF1, PMP22,
DHDDS, KLF2, CLDN10, TRAM1, ACAT2, DEFB1, DKK1, RTN4, RRS1, COX7A1, VEGFC, SPINT2, AKR1C2, SH3BGRL, PTP4A2, STUB1, PBX3, SARAF, CEP170, CSRP1, CDH1, NUPR1, HNRNPA2B1, BICC1, PRRG1,
ENPP1, LAPTM4A, S100A7, RTN3, ERP44, MGP, EPHX1, MDFIC, PROM1, ZNF281, SERPINE2, PLXND1, AZGP1, SQOR, RCBTB2, SERINC3, MYBL1, TSPAN8, AKT3, PLAAT3, OLFML2A, IQCK, TOB1, SRGN, CAST,
GALNT3, UCHL1, MYOT, ARL6IP1, DDX3Y, ABCG2, SPINK1, CYCS, NRP1, MAP1B, RARRES1, EIF1AY, PLAUR, TLR4, SPATS2L, MT2A, KDM5D, SST, TSPAN31, PDE1A, CHGB, FBP1, VCAN, SEC31A, LXN,
CLN5, DHRS2, LMNA, TIMP3, SAT1, KRT19, SURF1, UGT2B28, ACAA2, TMT1A, EMP3, ICA1, PRNP, PPP1R3C, ADA2, CRIP1, THBS1, YWHAZ, SFRP4, CDC20, SHQ1, ARMCX3, PAPSS1, VAMP8, CD200,
ACVR1, MLF1, TRIP12, CRLF1, ANXA10, STN1, S100A8, RHOBTB3, GLIPR1, GULP1, GOLGA8H, KCNN4, THBS2, CDKN1A, ANXA5, CTSZ, HAT1, CYBA, CHFR, ATP2B1, VIM, SLC7A11, SH3BGR, RCAN1, STEAP3,
CDC42, USO1, ALCAM, PAN2, CD36, CYP1B1, OPN3, UAP1, PDIA3, SKAP2, RGS4, LEPR, RPS4Y1, PLK2, ARPC1B, DPYSL2, SMARCA2, PTX3, ANXA1, SGCE, PDE4DIP, NMRK1, LZTFL1, BSCL2, SQSTM1,
AK1, FTH1, CYB5R1, TRPV2, ITM2A, NQO1, BHLHE41, KLF6, ITM2C, PSCA, CRISPLD2, IGFBP5, DOK5, CSGALNACT2, TMX4, SLC20A1, DNAJB4, SLC25A14, SPARC, ADD3, TSC22D3, CXCL8, INHBA, HMGN3, SLC2A3,
TAX1BP1, TM4SF1, NUDT9, SEC63, EFHD1, MAMLD1, MXRA8, TF, CRABP1, FN1, TPPP3, ZFPM2, SLC1A4, ATP6V0B, BBX, MAP1LC3B

Gene set: GR-113808
